# CPC009 VCAP 6H-mafenide hydrochloride-10.0

Organism: Homo sapiens
Source: Enrichr library LINCS L1000 Chem Pert
Set type: genes differentially expressed after treatment with a drug or compound
Resource: https://clue.io/

Up-regulated or higher (54):
FUT7, ZP2, ATP9B, ENTREP3, ENDOU, MKNK1, TM9SF3, NPEPL1, KIAA0485, JPT2, GRIK1, SATB1, AKAP13, SOX11, AASS, XBP1, WSB2, AOX1, REEP4, BBS7, WNT7A, ARHGAP25, MTCL1, ZRSR2, CLOCK,
RPAP1, CXCL5, ANK1, GUF1, RPA1, B4GALT1, ZNF839, SRSF11, EHMT1, ZNF93, ACTB, APOE, TMCO1, ZNRF4, ABR, CAPG, GPRASP3, CCR3, CAST, SMARCA4, ASAH1, DUSP3, ZNF84, NR2E1, GYPA,
ZNHIT1, FOXN1, CCL5, ZPBP

Down-regulated or lower (14):
- DNAJC22 (DnaJ heat shock protein family (Hsp40) member C22)
- IDH1 (isocitrate dehydrogenase (NADP(+)) 1)
- HNF4A (hepatocyte nuclear factor 4 alpha)
- ERBB2 (erb-b2 receptor tyrosine kinase 2)
- DHX29 (DExH-box helicase 29)
- CNTNAP1 (contactin associated protein 1)
- ACLY (ATP citrate lyase)
- PPP1R15A (protein phosphatase 1 regulatory subunit 15A)
- PLEKHM1 (pleckstrin homology and RUN domain containing M1)
- NUDT7 (nudix hydrolase 7)
- EPS8L2 (EPS8 signaling adaptor L2)
- AGK (acylglycerol kinase)
- C2CD2L (C2CD2 like)
- CCL4 (C-C motif chemokine ligand 4)
